Gene set: Differential Studies Sequence Replication GSE51403 1
Species: Homo sapiens
Database: Enrichr library RNAseq Automatic GEO Signatures Human
Study: GSE51403
Set type: genes differentially expressed between conditions of a GEO RNA-seq study

Up-regulated or higher (250):
LRP8 WDHD1 SHCBP1 SLC6A14 UBE2T CAP2 C1orf226 FANCC BCL2 PNP MCM4 TPBG PCNA GEMIN5 ATAD2 NAV2 RAB31 RP11-295K3.1 SLC38A2 EXOSC2 CENPO PAICS BLM LYAR GATA4
SLC3A2 SEC14L2 LOXL3 RAPGEFL1 SPAG5 TIPIN CHAF1B LRRC59 NPY5R ZWINT SLC29A1 MCM6 SUSD4 RFC5 CAV1 TMPRSS3 NOLC1 MTHFD1L DSCC1 CCND1 MTFR2 CDC25A SLC1A4 NEMP1 CCN5
E2F2 TRIP13 NUP188 FANCI C5AR2 GREB1 MYB STC1 SKP2 EGR3 CKS1B TFF1 METTL8 SMTNL2 ATRNL1 DSCAM DCX DHFR CALCR MCM10 MYC NME1 SLC4A10 POLE2 CHRNA5
CMSS1 WIPF1 NTN1 METTL1 LRIG1 AC004381.6 RBBP8 MCM7 NEIL2 TFAP2C C6orf141 ERCC6L E2F8 NT5DC3 GRPR FHL1 GINS3 PIGW SDK2 GINS1 FARSB PRC1 BRINP2 RERG POLR1B
NCAPG2 RAD51 VXN MAT1A MTHFD1 SFXN2 SLC5A8 MOCS2 ELOVL5 NCAPH ORC1 POLA2 WDR77 EXO1 SYBU DTL GINS4 DHRS2 COA7 GART LOXL4 SEH1L IGSF1 MCM3 RBM24
DKC1 FHL2 CYP24A1 AMZ1 CTPS1 EPS15L1 UCK2 ZNF367 SGK1 UGT2B15 HAS3 CDC6 CXCL12 NOP56 FKBP4 MASTL MREG SYTL5 FANCB NASP BRI3BP GLA LMNB1 DDIAS BRCA1
ANAPC7 TYMS CHEK1 RET MYBL1 C1QTNF6 CDCA7 NOP2 XBP1 FAM216A WDR76 PDZK1 RUMY1 SLC35D4 KLK11 CDC45 KCNQ5 EZH2 PDLIM3 CDH26 OLFM1 ABAT SRSF7 AMD1 GLB1L2
PUS7 RAD54L XRCC2 CA12 HSPB8 SLC39A8 RASGRP1 PCP4 FABP5 FAM111B RUVBL1 TUBA1B NPY1R AREG SKA3 FANCD2 UHRF1 IL17RB TIMELESS MELK SGK3 NCAPD3 SLC25A15 ARHGAP36 PUM3
SLC22A5 CDCA5 PGR GINS2 PDSS1 SLC16A6 BYSL NKAIN1 PRSS23 NT5C2 TCF19 ABCC13 E2F7 CD44 RFC3 IGFBP4 SOX3 PEG10 FKBP5 FEN1 RRM2 CPAP ACOX2 FOXC1 PKIB
URB2 PRIMA1 CISH TPD52L1 RANBP1 TMEM164 ELOVL2 UNG DNAJC9 TICRR TIAM1 BUB1B GFRA1 SPC24 CLSPN HNRNPAB PSMC3IP CEP85 GPR68 CENPN LDLRAD3 SIAH2 GRIK3 CT62 TTF2

Down-regulated or lower (250):
LAMB1, ALDH1A3, ARPIN, H3C6, CAST, EFNA1, CXCR4, LIPH, ATP6V0A4, PHLDA1, H2BC21, NBR1, LYPD6B, MEIS2, CALCOCO1, CCNG2, NCAM2, ELF3, ATP1B1, TTC9, CREBRF, PLA2R1, FAM161B, TP53INP1, CLEC3A,
PPP1R3G, ST8SIA4, SAT1, ABCG1, COLEC12, CYB5R1, PARP8, TMEM150C, HCAR2, SMPD1, SASH1, FBXO32, SLC2A10, GABBR2, VTCN1, BMF, UBE2QL1, LMO7, ARID5B, TMEM45B, INSIG2, TRAK1, RFX5, CTNND2, CLMN,
SLIT2, MARCKS, ERBB4, CEACAM6, PLK2, CGN, DTX4, CGNL1, PRKCD, BACE1, TGFB3, CCN3, TMPRSS2, BIK, LDLRAD4, CDH5, CAPN9, APCDD1, BTG2, TCP11L2, ATP2C2, CREB3L1, CERS4, TJP2, LNX1,
CDH11, STON1, MME, CAPN5, GAREM1, MYLIP, TBX4, SERPINB1, RP11-61L23.2, BAMBI, KLHL24, RAB3D, TNS3, TRAFD1, ZNF836, H2BC8, FGFR2, DDIT4, DCAF5, RNF43, GDPD3, MB, AFF2, RIBC1, GRHL3,
LIMA1, IRF2BPL, TCAF2, BCL6, HILPDA, IDH1, MUC3A, MID2, RND1, UNC5C, PMP22, SP6, NTN4, HBP1, TNFRSF11B, LMCD1, CORO2A, ATP6V1B1, ELF5, KRT4, SOX2, ZDHHC7, ACSS3, UBE2H, CCNDBP1,
ABCA4, FAM110B, ZFYVE1, H2AC6, TCF7L1, PCTP, ETV3, ZNF750, MR1, TAOK3, TMEM139, TSC22D3, VGLL1, FAM13A, APOL3, BLNK, COLEC10, WNT2B, PELI2, NIPAL3, CAB39L, KIAA0513, DUSP4, RAB27B, SEMA3E,
NATD1, CEACAM5, ARHGEF37, PRKCH, NECTIN4, TGFBI, EFEMP1, TSPAN1, LYN, BCAS1, H2BC5, CPHL1P, TMC5, CRACDL, SGCG, LRATD1, KLF5, GALNT10, RNF144B, RIN2, NEDD4L, BCL2L1, ZFP36L2, YIPF1, FAM110C,
CAMK2N1, SLC17A5, SVOPL, CITED2, PSCA, SYNPO, EDARADD, GABARAPL1, ATP8A1, FAM174B, TGFBR2, LIMCH1, VAT1L, KHNYN, ATP8B2, S100A14, HMGCS2, SPRY1, NUDT4, GDPD1, ATP9A, VPS54, DHRS3, PDZRN3, ANKRD33B,
PIK3IP1, SLC22A23, SMIM5, ABCB4, CASP4, RND3, KIAA0319L, EPAS1, PGM5, CYP4B1, YPEL2, ACOXL, H3C10, PGPEP1, IGFBP3, NDRG1, RFTN1, CTDSP2, PIK3R3, IL1R1, RUNDC3B, EGLN3, PPFIBP2, TUFT1, FGF13,
RNF128, TMBIM1, DEPP1, ING4, YPEL5, GRB14, RILPL2, CSTA, ZNF740, FAM171B, ERBB3, ST3GAL1, ZNF641, SUOX, RGS6, S1PR3, PBXIP1, SELENBP1, FOXO4, FOXA1, KDM4A, OPTN, GARRE1, LETMD1, HCAR1
